# AH-23848-6890

Organism: Homo sapiens
Source: Harmonizome dataset CMAP Signatures of Differentially Expressed Genes for Small Molecules
Set type: small molecule perturbation
Association: gene-small molecule associations by differential expression of gene following small molecule perturbation
Measurement: gene expression by microarray

Increased expression (98):
ENPEP, RAB35, GLB1L, AKT2, FGFR1, NOD2, ABHD2, MAP1B, PALM, SUGP1, SUZ12P1, TTC38, KIR2DL3, MPPE1, ESR1, HLCS, CASP8, B3GNT3, BIRC7, CLU, TRIM66, LPCAT3, FLOT2, ELOVL5, ARHGDIA,
IRF8, TMEM259, TUBA3C, WDR48, RAD23B, C5AR2, TCTN2, KAZN, ATXN2L, TPSG1, FBXO31, INPP4A, HPS1, FH, SPAST, BTF3P12, PIM1, SLC16A7, TOP6BL, EXTL3, SLC48A1, SOS2, MTCL2, STRN, DST,
ADAM22, OGFOD2, SKIC8, STK4, IRF2BP1, DHX34, POLL, ZNF444, TRIM25, COPA, H2AC14, AKAP10, ASPH, SLC25A16, KCNH2, PSD4, CFHR4, PDE4A, HIGD2A, FOSL2, HFE, ITCH, QPCTL, CAPN2, SLC25A37,
KIF13A, TRAPPC14, SLC9D1, SRPRA, NDUFA5, COA1, TMC5, MARK2, RNF19B, STK17B, PLCG1, CDC42, ZNF701, TAF6L, MATK, PRIM2, APOC1, PPT2, NRF1, HABP4, CD44, CIDEC, ZNF862

Decreased expression (99):
A2M, ADAP2, APOD, ARID3B, BBC3, BBS7, C8orf44, CCDC7, CFD, CHST7, CORO1A, CRLF1, CRYBG3, CYP26A1, DGKE, DIXDC1, DNMT3A, DOCK1, DTX2, DZANK1, FAM30A, FKBP10, FLRT3, FLT4, FMO4,
FZD4, GNAZ, H1-0, H2AC16, H4C4, HDAC4, HLA-DMA, HOXA4, HSPA1L, IL15RA, INPP5J, KDM8, KIFAP3, KLHL25, KRI1, LMBR1L, LOC202181, LSM14B, LYL1, MAFB, MAGI1, MAP9, MIR22HG, NALF2, NAV2,
NECAP2, NRSN2, NUDT18, OGFRL1, OLFML2A, OR2B6, PACS1, PHC1, PHLPP1, PIGN, PIK3R2, PLA2G10, PMCH, POLR3D, POM121, PRSS16, QSER1, RAMP1, REPS2, RGS19, RNF146, RPH3AL, RPL23AP7, SCN1B, SCPEP1,
SECTM1, SIK1, SLC12A5, SLC16A10, SLC25A21, SLC38A12, SNX16, STAG3L4, TAB1, TAF15, TICAM1, TMEM132A, TRAIP, TRIM52, TUBG2, UGGT2, USB1, WDR19, ZNF205, ZNF324, ZNF33B, ZNF551, ZNF573, ZNF696
